Organism: Homo sapiens
Source: Enrichr library LINCS L1000 Chem Pert
Set type: genes differentially expressed after treatment with a drug or compound
Resource: https://clue.io/

Up-regulated or higher (93):
- ABCG1 (ATP binding cassette subfamily G member 1)
- AKAP9 (A-kinase anchoring protein 9)
- AMIGO2 (adhesion molecule with Ig like domain 2)
- ATF3 (activating transcription factor 3)
- ATP5MC2 (ATP synthase membrane subunit c locus 2)
- ATXN1 (ataxin 1)
- BTF3 (basic transcription factor 3)
- CAMK2N1 (calcium/calmodulin dependent protein kinase II inhibitor 1)
- CARMIL1 (capping protein regulator and myosin 1 linker 1)
- CCNG1 (cyclin G1)
- CD55 (CD55 molecule (Cromer blood group))
- CDK7 (cyclin dependent kinase 7)
- CDKN1B (cyclin dependent kinase inhibitor 1B)
- CDKN1C (cyclin dependent kinase inhibitor 1C)
- CEACAM5 (CEA cell adhesion molecule 5)
- CEACAM6 (CEA cell adhesion molecule 6)
- CEMIP (cell migration inducing hyaluronidase 1)
- CIRBP (cold inducible RNA binding protein)
- CITED2 (Cbp/p300 interacting transactivator with ED-rich tail 2)
- CST1 (cystatin SN)
- CYTH1 (cytohesin 1)
- DDB2 (damage specific DNA binding protein 2)
- DEPTOR (DEP domain containing MTOR interacting protein)
- DLK1 (delta like non-canonical Notch ligand 1)
- DSG2 (desmoglein 2)
- EFNA1 (ephrin A1)
- EIF3D (eukaryotic translation initiation factor 3 subunit D)
- EIF3E (eukaryotic translation initiation factor 3 subunit E)
- EIF4B (eukaryotic translation initiation factor 4B)
- ELF3 (E74 like ETS transcription factor 3)
- F2RL1 (F2R like trypsin receptor 1)
- FOXO3 (forkhead box O3)
- FST (follistatin)
- FXR1 (FMR1 autosomal homolog 1)
- FXYD3 (FXYD domain containing ion transport regulator 3)
- GARRE1 (granule associated Rac and RHOG effector 1)
- GCC2 (GRIP and coiled-coil domain containing 2)
- GDF15 (growth differentiation factor 15)
- GLRX (glutaredoxin)
- GOLGA8A (golgin A8 family member A)
- GRN (granulin precursor)
- HERC6 (HECT and RLD domain containing E3 ubiquitin protein ligase family member 6)
- HIGD2A (HIG1 hypoxia inducible domain family member 2A)
- HNRNPA1 (heterogeneous nuclear ribonucleoprotein A1)
- IFIT3 (interferon induced protein with tetratricopeptide repeats 3)
- IFITM1 (interferon induced transmembrane protein 1)
- IGBP1 (immunoglobulin binding protein 1)
- IMPDH2 (inosine monophosphate dehydrogenase 2)
- IRS1 (insulin receptor substrate 1)
- ISG15 (ISG15 ubiquitin like modifier)
- KLHL24 (kelch like family member 24)
- KRT18 (keratin 18)
- KRT19 (keratin 19)
- LCN2 (lipocalin 2)
- LXN (latexin)
- MAFF (MAF bZIP transcription factor F)
- MLPH (melanophilin)
- MVP (major vault protein)
- NEDD4L (NEDD4 like E3 ubiquitin protein ligase)
- NPM1 (nucleophosmin 1)
- PDCD4 (programmed cell death 4)
- PEG3 (paternally expressed 3)
- PLAAT4 (phospholipase A and acyltransferase 4)
- PLCB4 (phospholipase C beta 4)
- POLR1D (RNA polymerase I and III subunit D)
- PRKX (protein kinase cAMP-dependent X-linked catalytic subunit)
- PSPH (phosphoserine phosphatase)
- PTX3 (pentraxin 3)
- RAC2 (Rac family small GTPase 2)
- RETREG1 (reticulophagy regulator 1)
- RGS10 (regulator of G protein signaling 10)
- RIOK3 (RIO kinase 3)
- RND3 (Rho family GTPase 3)
- RPL26 (ribosomal protein L26)
- RPL36 (ribosomal protein L36)
- RPS27L (ribosomal protein S27 like)
- S100P (S100 calcium binding protein P)
- SCGB2A1 (secretoglobin family 2A member 1)
- SERPINE2 (serpin family E member 2)
- SH3BP4 (SH3 domain binding protein 4)
- SNHG32 (small nucleolar RNA host gene 32)
- SPDEF (SAM pointed domain containing ETS transcription factor)
- STAR (steroidogenic acute regulatory protein)
- TCF7L2 (transcription factor 7 like 2)
- TFPI2 (tissue factor pathway inhibitor 2)
- TMC5 (transmembrane channel like 5)
- TOMM20 (translocase of outer mitochondrial membrane 20)
- TSC22D1 (TSC22 domain family member 1)
- TSPAN4 (tetraspanin 4)
- TXNIP (thioredoxin interacting protein)
- VNN1 (vanin 1)
- XIST (X inactive specific transcript)
- ZNF277 (zinc finger protein 277)

Down-regulated or lower (103):
- SNAP25 (synaptosome associated protein 25)
- DCXR (dicarbonyl and L-xylulose reductase)
- HBB (hemoglobin subunit beta)
- CSTA (cystatin A)
- RDH11 (retinol dehydrogenase 11)
- CDKN2C (cyclin dependent kinase inhibitor 2C)
- PEG10 (paternally expressed 10)
- LMNB1 (lamin B1)
- POP5 (POP5 ribonuclease P/MRP subunit)
- HIGD1A (HIG1 hypoxia inducible domain family member 1A)
- SUB1 (SUB1 regulator of transcription)
- JCHAIN (joining chain of multimeric IgA and IgM)
- CHN1 (chimerin 1)
- SLC5A6 (solute carrier family 5 member 6)
- IDI1 (isopentenyl-diphosphate delta isomerase 1)
- MGP (matrix Gla protein)
- AURKA (aurora kinase A)
- PON3 (paraoxonase 3)
- SPARCL1 (SPARC like 1)
- PHGDH (phosphoglycerate dehydrogenase)
- PBK (PDZ binding kinase)
- MYBL2 (MYB proto-oncogene like 2)
- SERPINI1 (serpin family I member 1)
- STUB1 (STIP1 homology and U-box containing protein 1)
- SCD (stearoyl-CoA desaturase)
- PLPP1 (phospholipid phosphatase 1)
- ADGRL2 (adhesion G protein-coupled receptor L2)
- LUM (lumican)
- ADGRG2 (adhesion G protein-coupled receptor G2)
- CXCL12 (C-X-C motif chemokine ligand 12)
- BBOX1 (gamma-butyrobetaine hydroxylase 1)
- SACS (sacsin molecular chaperone)
- ADH1B (alcohol dehydrogenase 1B (class I), beta polypeptide)
- DCK (deoxycytidine kinase)
- CTPS1 (CTP synthase 1)
- TGFBR2 (transforming growth factor beta receptor 2)
- SNRNP25 (small nuclear ribonucleoprotein U11/U12 subunit 25)
- CENPA (centromere protein A)
- EPB41L3 (erythrocyte membrane protein band 4.1 like 3)
- BIRC5 (baculoviral IAP repeat containing 5)
- WT1 (WT1 transcription factor)
- IGL (immunoglobulin lambda locus)
- MED21 (mediator complex subunit 21)
- DHCR24 (24-dehydrocholesterol reductase)
- GPC3 (glypican 3)
- EDNRB (endothelin receptor type B)
- CSRP2 (cysteine and glycine rich protein 2)
- CDC42 (cell division cycle 42)
- CDC25A (cell division cycle 25A)
- ENPP2 (ectonucleotide pyrophosphatase/phosphodiesterase 2)
- POSTN (periostin)
- VCAM1 (vascular cell adhesion molecule 1)
- CYB5A (cytochrome b5 type A)
- CDKN3 (cyclin dependent kinase inhibitor 3)
- GABBR2 (gamma-aminobutyric acid type B receptor subunit 2)
- CCND3 (cyclin D3)
- ALDH2 (aldehyde dehydrogenase 2 family member)
- LMO3 (LIM domain only 3)
- KRT5 (keratin 5)
- SORBS1 (sorbin and SH3 domain containing 1)
- RRM2 (ribonucleotide reductase regulatory subunit M2)
- CCNF (cyclin F)
- RARRES1 (retinoic acid receptor responder 1)
- KIF15 (kinesin family member 15)
- ICMT (isoprenylcysteine carboxyl methyltransferase)
- INSIG1 (insulin induced gene 1)
- GINS1 (GINS complex subunit 1)
- TDO2 (tryptophan 2,3-dioxygenase)
- MYBL1 (MYB proto-oncogene like 1)
- KIF20A (kinesin family member 20A)
- HMGCS1 (3-hydroxy-3-methylglutaryl-CoA synthase 1)
- SLC35F2 (solute carrier family 35 member F2)
- IRF8 (interferon regulatory factor 8)
- GPM6B (glycoprotein M6B)
- GATM (glycine amidinotransferase)
- RCAN2 (regulator of calcineurin 2)
- LBR (lamin B receptor)
- DTL (denticleless E3 ubiquitin protein ligase adapter)
- HSPA1A (heat shock protein family A (Hsp70) member 1A)
- AKR1B10 (aldo-keto reductase family 1 member B10)
- TSPAN13 (tetraspanin 13)
- GBP1 (guanylate binding protein 1)
- PPIC (peptidylprolyl isomerase C)
- LYZ (lysozyme)
- CENPU (centromere protein U)
- MSMO1 (methylsterol monooxygenase 1)
- SDF2L1 (stromal cell derived factor 2 like 1)
- S100A2 (S100 calcium binding protein A2)
- RPS4Y1 (ribosomal protein S4 Y-linked 1)
- GJA1 (gap junction protein alpha 1)
- MYCBP (MYC binding protein)
- PTGDS (prostaglandin D2 synthase)
- CDK1 (cyclin dependent kinase 1)
- GZMK (granzyme K)
- CYP1B1 (cytochrome P450 family 1 subfamily B member 1)
- CCL19 (C-C motif chemokine ligand 19)
- CD93 (CD93 molecule)
- TNC (tenascin C)
- CHI3L1 (chitinase 3 like 1)
- CXCL9 (C-X-C motif chemokine ligand 9)
- DDX3Y (DEAD-box helicase 3 Y-linked)
- KIF18B (kinesin family member 18B)
- MELK (maternal embryonic leucine zipper kinase)

Gene list: LJP006 SKBR3 24H-WYE-125132-0.12
